# lnrCXCR4 experiment 186

Organism: Homo sapiens
Source: LncRNA2Target, expression changes after lncRNA knockdown or overexpression

Genes that go up (609):
ABCB1, ABCC10, ABHD15, AC004895.4, AC005009.2, AC005014.5, AC006509.7, AC007386.3, AC007401.2, AC008592.3, AC010976.2, AC011385.2, AC012065.5, AC012368.1, AC013460.1, AC013489.1, AC013717.3, AC015849.14, AC016700.2, AC016772.4, AC017028.1, AC017028.5, AC018766.6, AC020907.2, AC027228.1,
AC079354.1, AC079767.3, AC080125.1, AC087738.1, AC090286.2, AC091969.1, AC093159.1, AC097382.5, AC105342.1, AC114730.2, AC123768.4, AC124890.1, AC144449.1, ACVR1, ADAD2, ADGRG2, ADH5P3, ADPRHL1, AF196972.9, AGAP10P, AKR1B1P7, AL136303.1, AL356741.1, AL590822.2, AL627171.2,
ANKDD1B, ANXA2P1, AP000654.5, AP001816.1, AP002884.2, AP003068.12, AP4B1-AS1, APC2, APOBEC3H, APOH, AQP8, ARAP1-AS2, ASB14, ATP1B3P1, ATP5F1AP2, ATP5MC1P7, AXIN2, BAALC-AS2, BANF1P4, CAMK4, CAPN5, CAVIN1, CCDC69, CCKBR, CD44-AS1,
CDC20B, CDH23, CERS3, CFL1P4, CHRD, CHST1, CIAPIN1P, CIITA, CIRBP, CLDN1, CNGA1, CNOT6LP1, COL20A1, COLQ, COX17P1, COX6B1P1, CRYGS, CSTL1, CTA-268H5.9, CTAGE11P, CTB-181H17.1, CTB-187L3.1, CTB-1I21.2, CTB-25B13.12, CTB-46B19.1,
CTB-47B11.3, CTB-5E10.3, CTB-75G16.1, CTC-412M14.5, CTC-463N11.1, CTC-484P3.1, CTC-559E9.12, CTD-2012K14.4, CTD-2021A8.2, CTD-2063L20.1, CTD-2114J12.1, CTD-2179L22.1, CTD-2290C23.2, CTD-2349P21.1, CTD-2540F13.2, CTD-2583A14.1, CTD-2587M2.1, CTD-2636A23.2, CTD-2655K5.1, CTD-2659N19.9, CTD-3064H18.1, CTD-3107M8.2, CYP2B7P, CYP46A1, DDC8,
DGCR5, DLEC1, DNAAF19, DNAH2, DNAJC1, DNM3, DNM3-IT1, DNMT3B, DPF3, DPPA4, ECT2L, EEF1A1P15, EEF1A1P28, EGF, ENSG00000196648.6:GOLGA6L9, ENSG00000238868.1:snoU13, ENSG00000238910.1:snoU13, ENSG00000252114.1:SNORA73, ERICH6B, EXT1, FAM157A, FAM241A, FAM90A2P, FBN1, FEM1AP4,
FGF22, FOXI2, FRMD6, FTLP3, FZD9, GAPDHP45, GAPDHP55, GAPDHP71, GAPDHP73, GAPDHS, GDF5, GDPD5, GNG10, GNG8, GOLGA8H, GPATCH11P1, GPR101, GSDME, GTSF1, GZMB, H2AZP5, H2BC11, H2BC16P, H2BC27P, H3C8,
HAL, HCG11, HCG9, HCN2, HERC5, HES2, HEXIM1, HEY1, HIGD1AP14, HMGB1P1, HMGB1P18, HMGB1P48, HMGB3P1, HMGN1P12, HMGN2P10, HMGN2P13, HMGN2P31, HMGN2P32, HMGN2P34, HMGN2P38, HNRNPA1P19, HNRNPA1P28, HNRNPA1P34, HNRNPCP7, HNRNPCP8,
HOXA13, HSH2D, HSPB2, HSPD1P10, IL34, IL37, INHBB, IRF7, ITGA6-AS1, ITGB1P1, JCHAIN, JPH2, JSRP1, KAZN, KB-1517D11.2, KCNK13, KCNK3, KCNK4, KDM4B, KIF19, KLHL4, KLHL7-DT, LGMN, LHCGR, LHFPL6,
LINC00159, LINC00555, LINC00607, LINC02235, LINC02236, LINC02603, LINC02985, LOC124900430, LOC124900452, LRP1B, MAP2, MAPKBP1, MBL3P, MED14OS, MEGF11, MID1, MIR1227, MIR1249, MIR3122, MIR3143, MIR4658, MIR4659B, MIR4753, MIR497HG, MIR548AN,
MKNK1, MKRN5P, MSMB, MTND4LP1, MTND4LP30, MUC5B, MVP-DT, MYBL1, MYL12BP3, MYL6P3, NANOGP5, NAP1L1P1, NCKIPSD, NDUFB11P1, NFIL3, NID1, NMT2, NOP14-AS1, NPM1P31, NPTXR, NUDT4B, OR10G1P, OR2A9P, OR2W6P, OTOA,
OXCT2P1, P4HA3, PAPSS1, PDCL3P6, PHF5AP1, PLEKHD1, PLXNA2, POU5F1P5, PPP1R13B, PPP1R1A, PRKRA, PRPS1P2, PSMC1P4, PTPN2P2, RAP2C-AS1, RCC2P7, RCVRN, RETSAT, RHBG, RN7SKP38, RN7SL114P, RN7SL181P, RN7SL20P, RN7SL559P, RN7SL587P,
RN7SL67P, RN7SL717P, RN7SL797P, RNA5-8SP5, RNA5SP155, RNA5SP466, RNU1-11P, RNU6-1064P, RNU6-1171P, RNU6-1279P, RNU6-1285P, RNU6-36P, RNU6-407P, RNU6-808P, RNU6-828P, RNU6-97P, RNU6ATAC27P, RNU7-77P, RNU7-82P, RNVU1-6, RNY4P23, RP1-121G13.3, RP1-130G2.1, RP1-140J1.4, RP1-140K8.2,
RP1-145M24.1, RP1-179N16.3, RP1-28H20.3, RP1-34L19.1, RP1-40E16.12, RP1-85F18.6, RP1-90J20.8, RP11-1029F8.1, RP11-1057B6.1, RP11-106M3.1, RP11-1079K10.2, RP11-107K17.2, RP11-108L7.14, RP11-109G23.3, RP11-110H1.4, RP11-114H24.4, RP11-1217F2.1, RP11-127H5.1, RP11-129B9.1, RP11-12M9.4, RP11-13N13.5, RP11-141P6.1, RP11-158D2.1, RP11-159A18.1, RP11-167N4.5,
RP11-168O16.2, RP11-16C1.1, RP11-175B9.2, RP11-175I17.2, RP11-179H18.4, RP11-184I16.4, RP11-18H21.2, RP11-190C22.1, RP11-190P13.2, RP11-196G11.2, RP11-196G18.22, RP11-209M4.1, RP11-20B24.5, RP11-20D14.6, RP11-21B23.1, RP11-21L19.1, RP11-21L23.3, RP11-229M1.2, RP11-22A3.2, RP11-254B13.3, RP11-259G18.3, RP11-259P15.4, RP11-263C24.1, RP11-263K4.1, RP11-264B17.2,
RP11-269F19.2, RP11-286H14.3, RP11-296K13.4, RP11-297A16.2, RP11-2I17.1, RP11-302F12.2, RP11-305F5.2, RP11-305L7.1, RP11-322A17.1, RP11-325E14.5, RP11-326A19.3, RP11-326K13.4, RP11-331H13.1, RP11-332L8.1, RP11-33A14.3, RP11-342K6.4, RP11-352E8.2, RP11-359H18.2, RP11-366O20.5, RP11-368P15.3, RP11-370A5.2, RP11-376P6.3, RP11-380M21.2, RP11-382D8.3, RP11-384B12.2,
RP11-388G3.1, RP11-38L15.2, RP11-392O18.2, RP11-398C13.2, RP11-399D15.1, RP11-39K24.7, RP11-414H23.3, RP11-428J1.5, RP11-42O15.2, RP11-42O15.3, RP11-433P17.3, RP11-436I9.6, RP11-445P17.6, RP11-449H3.1, RP11-44M6.3, RP11-454L1.2, RP11-457K10.2, RP11-45M22.4, RP11-460N20.4, RP11-461L13.3, RP11-461L13.5, RP11-463M16.5, RP11-478P10.1, RP11-480I12.2, RP11-483H20.4,
RP11-488C13.1, RP11-49K24.5, RP11-49O14.2, RP11-4E23.2, RP11-51F16.5, RP11-521J5.1, RP11-525E9.1, RP11-528I4.2, RP11-534I8.1, RP11-536C10.12, RP11-543C4.1, RP11-546B8.1, RP11-561B11.1, RP11-561P12.2, RP11-562A8.1, RP11-573G6.8, RP11-574F21.2, RP11-583M2.2, RP11-58E21.4, RP11-5N19.3, RP11-60I3.4, RP11-611O2.5, RP11-666A20.4, RP11-666A8.9, RP11-666G4.2,
RP11-692C23.1, RP11-697E22.1, RP11-6L6.2, RP11-705C15.4, RP11-727A23.8, RP11-731J8.1, RP11-745C15.2, RP11-755F10.3, RP11-761N21.2, RP11-762H8.4, RP11-768F21.1, RP11-777J24.1, RP11-779O18.2, RP11-77I22.2, RP11-794G24.1, RP11-795H16.2, RP11-79P5.3, RP11-809C9.2, RP11-841O20.2, RP11-84H6.1, RP11-867G23.2, RP11-87C12.2, RP11-885B4.2, RP11-90P5.2, RP11-91A18.4,
RP11-91P24.5, RP11-91P24.6, RP11-941H19.2, RP11-946L16.1, RP11-95P2.3, RP11-97O12.3, RP13-198D9.3, RP13-401N8.1, RP13-753N3.1, RP3-322L4.2, RP3-343K2.4, RP3-359N14.1, RP3-377H17.2, RP3-400B16.1, RP3-403A15.1, RP3-497J21.1, RP4-533D7.3, RP4-594A5.1, RP4-630A11.3, RP4-633I8.2, RP4-655L22.4, RP4-682C21.5, RP4-704D21.2, RP4-706L14.2, RP4-763G1.1,
RP4-764D2.1, RP4-789D17.5, RP5-1100H13.3, RP5-915N17.3, RP5-963E22.4, RPEP4, RPL13AP7, RPL13P, RPL21P106, RPL29P19, RPL29P2, RPL31P63, RPL35AP21, RPL35AP30, RPL36AP39, RPL39P3, RPL5P26, RPL7P14, RPL9P2, RPLP0P11, RPS10P16, RPS10P2, RPS15AP38, RPS26P55, RPS3AP41,
RPS3AP43, RPS3P1, RRN3P2, RSL24D1P1, RTL8B, RWDD2B, RYBP, SCARNA6, SCN11A, SDR42E2, SFRP4, SIX1, SLC10A4, SLC25A1P1, SLC25A30, SLC2A11, SLC2A3P4, SLC30A3, SLC35E1P1, SLC35G5, SLC44A1, SNORD3D, SNORD62A, SNORD91A, snoU2-30,
SNX18P9, SPIRE1, SPIRE2, SPX, SRD5A3-AS1, SRP72P2, STPG2, STRC, STRIP2, SYNDIG1L, SYP-AS1, TAB3P1, TACR2, TARS3, TASL, TBC1D28, TBCAP3, TDRKH, TECPR2, THAP12P8, THAP9, TMCC2, TMEM121B, TMEM175, TMEM210,
TMEM89, TMPRSS9, TMSB4XP1, TOP3BP1, TOX4P1, TPM3P4, TPM3P7, TPMT, TRAJ5, TRIM36-IT1, TRIM62, TRIM73, TRPM3, TSC22D2, TTC23L, TTLL7-IT1, TTN, TUBA5P, TUBB4B, TULP2, U91328.2, UBBP2, UBE2SP2, USP12-AS2, VTI1BP1,
VTI1BP2, WDR7-OT1, WNT5B, XDH, YBX1P10, ZNF32-AS1, ZNF35, ZNF723, ZNF969P

Genes that go down (1872):
AB019440.1, ABCA13, ABCC8, ABHD14A-ACY1, ABHD17AP6, ABI3, AC002128.4, AC002368.4, AC002472.13, AC002477.1, AC003006.1, AC003956.1, AC003973.4, AC004129.9, AC004386.4, AC004593.3, AC004840.8, AC004893.10, AC004980.8, AC005037.2, AC005189.6, AC005229.7, AC005534.8, AC005594.3, AC005606.14,
AC005786.3, AC006116.1, AC006116.13, AC006116.20, AC006116.22, AC006132.1, AC006372.6, AC006445.6, AC006460.2, AC006926.1, AC007131.2, AC007193.8, AC007237.2, AC007253.1, AC007566.11, AC008074.3, AC008753.6, AC009061.1, AC009065.2, AC009093.1, AC009237.11, AC009299.5, AC009303.1, AC009313.1, AC009313.2,
AC009784.3, AC009960.1, AC009961.5, AC009963.5, AC010760.1, AC011242.6, AC011322.1, AC011558.5, AC011742.5, AC011893.3, AC011899.9, AC012313.1, AC012442.5, AC012493.1, AC012506.4, AC012507.3, AC012513.4, AC012531.25, AC012594.1, AC013264.2, AC013429.4, AC015977.5, AC016716.1, AC016723.4, AC016734.1,
AC016894.1, AC017048.3, AC017081.2, AC018470.1, AC018470.4, AC018735.1, AC018804.1, AC018865.5, AC019129.2, AC020743.3, AC020956.3, AC024937.6, AC026954.6, AC027612.4, AC027612.6, AC046143.6, AC061992.2, AC064834.1, AC064852.5, AC067940.1, AC069213.1, AC073069.2, AC073869.19, AC074212.3, AC074212.6,
AC074338.5, AC078819.1, AC079199.2, AC079341.1, AC079807.4, AC090206.1, AC090505.1, AC090673.1, AC090952.5, AC090954.5, AC092839.3, AC093074.1, AC093166.2, AC093382.1, AC093390.1, AC093484.4, AC093495.4, AC093698.1, AC093698.4, AC093802.1, AC093899.3, AC096574.4, AC096579.7, AC097713.5, AC097721.2,
AC100830.3, AC105206.1, AC105393.1, AC108066.1, AC108218.1, AC110084.1, AC110619.2, AC113607.1, AC114730.8, AC123023.1, AC128709.4, AC132186.1, AC132807.1, AC135048.1, AC137723.5, AC137932.1, AC137932.6, AC138472.6, AC138517.1, AC138517.5, AC140061.2, ACAP1, ACKR4, ACOT11, ACOXL,
ACSM4, ACTBP14, ACTG2, ACTL7B, ACTN2, ACY1, ADAMTS10, ADAMTS12, ADAMTS18, ADAMTS7, ADAMTS9-AS2, ADAMTSL1, ADCY4, ADCY5, ADCY7, ADCY8, ADGRB3, ADGRG3, ADIG, ADIPOQ, ADIRF, ADPRH, ADRA2A, AE000658.22, AE000662.92,
AF015262.2, AF038458.5, AGGF1P4, AGO4, AGPAT3, AHCYP1, AIMP1P1, AJ006995.3, AK4P4, AKR1B1P6, AKT3-IT1, AL031594.1, AL035460.1, AL133493.2, AL137229.1, AL138706.1, AL138764.1, AL161645.2, AL163953.2, AL356475.1, AL359195.1, AL365202.1, AL589739.1, AL590482.1, AL590560.1,
ALDH1L1-AS1, ALDH3B1, ALG1L3P, ALG1L8P, ALG1L9P, ALG8, ALKAL2, ALOX12, AMHR2, AMIGO2, AMMECR1-IT1, ANGPT1, ANK3, ANKFN1, ANKRD19P, ANKRD20A4P, ANKRD34C, ANKRD36BP1, ANKRD45, ANTXRLP1, AOC1, AP000345.4, AP000350.6, AP000355.2, AP000445.2,
AP000476.1, AP000487.4, AP000487.6, AP000765.1, AP000892.8, AP001055.6, AP006216.10, APBB1IP, APOBEC3B, APOBEC3D, APOC1P1, APOD, APOL4, AQP4-AS1, AQP6, ARHGAP31-AS1, ARHGEF10L, ARRDC4, AS3MT, ASB13, ASS1, ASS1P11, ATG12P2, ATP12A, ATP5MGL,
ATP5MGP2, ATP6V0A4, ATP8B1, B3GNT3, BANK1, BATF, BCAS2P2, BCL2L14, BEND2, BEND7, BEX1, BLNK, BLZF2P, BMP10, BMPR1AP1, BMS1P13, BMS1P7, BOD1L2, BPIFB4, BRME1, BTBD17, BTF3L4P1, BTG4, BX004987.1, C14orf39,
C16orf86, C16orf89, C1orf116, C1orf185, C1orf210, C1RL-AS1, C21orf91-OT1, C2orf78, C3orf86P, CA5A, CAB39L, CABLES1, CACYBPP1, CADM1, CALCB, CALHM1, CALM2P1, CALR3, CALY, CAPN13, CAPN14, CAPN15, CAPN6, CARINH, CARMIL2,
CARNS1, CASC11, CASP4, CATSPER1, CBS, CBY2, CBY3, CC2D2A, CCDC170, CCDC26, CCDC33, CCDC40, CCDC42, CCDC50, CCDC63, CCDC74B, CCIN, CCL1, CCN2, CCR2, CCR3, CD19, CD1A, CD1B, CD1C,
CD1E, CD200R1L, CD28, CD300LB, CD38, CD6, CD74, CD80, CD8A, CD8B, CDH1, CDH18, CDH2, CDHR4, CDIN1, CDKN1C, CEBPA-DT, CELP, CELSR1, CEP15, CEP41, CERKL, CETP, CFAP47, CFAP92,
CFH, CFL1P6, CHAT, CHI3L2, CHIAP1, CHIAP2, CHRM3, CHST4, CHTF8P1, CIART, CLDN19, CLDN3, CLEC12A, CLEC7A, CLIC6, CLSTN2, CNN3P1, CNTN2, COL15A1, COL6A3, COL9A1, COL9A2, COPS8P2, COX4I1P2, COX7BP2,
CPA4, CPA5, CPAMD8, CPEB2-DT, CPNE6, CPNE7, CRACDL, CRHBP, CRHR2, CRIP1P4, CRIPTOP7, CRISPLD1, CRLF1, CROCCP4, CRYBB3, CSNK1A1P3, CST5, CT55, CT62, CTA-126B4.7, CTA-254O6.1, CTA-384D8.35, CTAGE1, CTAGE10P, CTAGE13P,
CTB-11I22.2, CTB-129P6.4, CTB-175E5.7, CTB-186G2.1, CTB-33O18.3, CTB-40H15.4, CTB-58E17.5, CTB-78O21.1, CTBP2P5, CTC-1337H24.2, CTC-235G5.2, CTC-241F20.4, CTC-246B18.8, CTC-312O10.2, CTC-384G19.1, CTC-425K20.1, CTC-431G16.2, CTC-435M10.10, CTC-444N24.9, CTC-524C5.5, CTC-527H23.3, CTD-2008P7.6, CTD-2012M11.3, CTD-2023N9.1, CTD-2026C7.1,
CTD-2033D24.2, CTD-2054N24.1, CTD-2062F14.3, CTD-2095E4.1, CTD-2110K23.1, CTD-2139B15.1, CTD-2162K18.3, CTD-2193P3.2, CTD-2233C11.3, CTD-2260A17.1, CTD-2260A17.3, CTD-2313J17.1, CTD-2318B16.2, CTD-2320B12.1, CTD-2349P21.11, CTD-2383I20.1, CTD-2514C3.1, CTD-2531D15.5, CTD-2540B15.7, CTD-2540M10.1, CTD-2542C24.7, CTD-2544N14.3, CTD-2547E10.3, CTD-2555A7.3, CTD-2575K13.6,
CTD-2583P5.3, CTD-2587H19.1, CTD-2587H19.2, CTD-2616J11.11, CTD-2651B20.7, CTD-3064M3.4, CTD-3074O7.7, CTD-3088G3.8, CTD-3116E22.6, CTD-3138B18.4, CTD-3148I10.15, CTD-3154N5.1, CTD-3194G12.2, CTD-3195I5.3, CTD-3224K15.2, CTRB1, CTTNBP2, CXCR2, CXCR3, CYP1A2, CYP26A1, CYP27C1, CYP2A6, CYP3A43, CYP4F2,
CYP51A1P1, CYTL1, DCDC2, DCTD, DCXR-DT, DDX19B, DEUP1, DGKA, DGKB, DHX33, DISC1-IT1, DLG3, DLG3-AS1, DLX6-AS1, DMBX1, DMRTC1, DNAAF5, DNAH8, DNAH9, DNAJA1P2, DNAJA1P4, DNAJB13, DNAJC17, DNAJC5B, DNAJC5G,
DRC11, DRC11L, DSCAML1, DSG1, DUOXA2, DUSP23, DUTP8, DUXAP1, DYDC2, DYNLT4, EBI3, ECEL1P2, EEF1A1P21, EEF1GP4, EEF1GP7, EFCC1, EIF3CL, EIF3KP3, EIF4BP8, EIPR1-IT1, ELAVL3, ELN, ELOCP3, ELOVL6, ENPEP,
ENPP3, ENSG00000198106.7:SNX29P2, ENSG00000206902.1:Y_RNA, ENSG00000223187.1:Y_RNA, ENSG00000223249.1:Y_RNA, ENSG00000238334.1:snoU13, ENSG00000238624.1:snoU13, ENSG00000238824.1:snoU13, ENSG00000238858.1:snoU13, ENSG00000238991.1:snoU13, ENSG00000249773.3:MRPS17, ENSG00000252230.1:SNORD111, ENSG00000252409.1:SCARNA21, ENSG00000264058.1:KRT222, EPPK1, EPS8L1, EPS8L2, ERAP2, ERG, ERVE-5, ERVW-1, ESRP2, ETV1, EVPL, EVPLL,
FABP5P10, FAIM, FAM110D, FAM124B, FAM170B, FAM215B, FAM238A, FAM86MP, FBXO39, FBXO4, FBXO41, FBXW10, FBXW10B, FCF1P2, FEV, FGD2, FGR, FHL2, FLJ45079, FMNL1, FOSL1P1, FOXC2, FOXQ1, FSD2, FTH1P2,
FTLP15, FUOM, GALC, GAPDHP26, GAPDHP28, GAPDHP39, GASK1A, GATA3-AS1, GBP4, GCNT1P3, GCSHP5, GDF5-AS1, GFRA2, GJC3, GLDN, GLRB, GLULP4, GNAQP1, GNAT1, GNG4, GOLGA2P5, GOLGA5P1, GOT2P1, GPR142, GPR17,
GPR85, GPR88, GPRC5A, GPRC5C, GPRC5D, GPRIN3, GPX2, GRAMD1B, GRAP2, GRIA3, GRIFIN, GRIK1-AS1, GRIN3B, GS1-164F24.1, GS1-279B7.1, GS1-44D20.1, GSAP, GSC, GTF3C6, GUCY1B1, GUSBP5, H2AZP6, HDAC7, HDDC2, HDGFL3,
HDHD5-AS1, HECW1, HES5, HIGD2B, HLA-U, HMCN1, HMGA1P4, HMGB1P14, HMGB1P17, HMGB1P19, HMGB3P15, HMHB1, HMOX1, HNRNPA1P20, HNRNPA1P29, HNRNPA1P39, HNRNPA1P4, HNRNPA1P40, HNRNPA1P56, HNRNPA1P65, HNRNPA1P67, HNRNPA1P74, HNRNPA3P16, HOMER3, HOTAIR,
HOXA3, HOXC-AS2, HOXC11, HRG-AS1, HRH3, HS1BP3-IT1, HSPA1A, HSPA5, HSPD1P9, HTRA3, HUS1B, ICE2P1, ID1, IFI44, IFITM5, IFTAP, IGHV1-2, IGHV1-24, IGHV1-45, IGHV1-58, IGHV1-69, IGHV2-70, IGHV3-22, IGHV3-33, IGHV3-33-2,
IGHV3-53, IGHV3-63, IGHV3-64, IGHV3-7, IGHV3-72, IGHV3-74, IGHV3OR16-8, IGHV4-34, IGHVII-62-1, IGHVIII-38-1, IGLC5, IGLV4-60, IGSF22, IKZF1, IL10, IL18RAP, IL1B, IL22RA1, IL22RA2, IL2RB, IMPDH1, INMT, IQGAP2, IQSEC2, IRAG1,
ISCA2P1, ITCH-IT1, ITGA4, ITK, ITPKB-AS1, JAML, JCHAINP1, JPH3, JPH4, KB-1043D8.6, KB-1582A10.1, KB-173C10.1, KB-1836B5.3, KB-431C1.5, KCNC1, KCNC4-DT, KCNIP3, KCNJ1, KCNQ3, KCTD19, KDELR3, KIF25-AS1, KISS1R, KLHDC7B, KLHL10,
KLHL30, KLK1, KLKB1, KRT17P2, KRT18, KRT18P11, KRT18P19, KRT18P33, KRT18P39, KRT18P46, KRT18P62, KRT18P65, KRT18P68, KRT72, KRT79, KRT80, KRT8P27, L29074.3, L3MBTL3, LAIR1, LAMC3, LAMTOR5P1, LBX2, LCP2, LDHAL6A,
LGALS16, LGI3, LHX2, LIF, LIN28B, LINC00029, LINC00165, LINC00243, LINC00319, LINC00345, LINC00402, LINC00427, LINC00443, LINC00484, LINC00494, LINC00511, LINC00536, LINC00543, LINC00593, LINC00595, LINC00619, LINC00639, LINC00652, LINC00691, LINC00861,
LINC00886, LINC00957, LINC01037, LINC01046, LINC01056, LINC01087, LINC01149, LINC01545, LINC01588, LINC01819, LINC02763, LINC02984, LINC03060, LINC03135, LL09NC01-254D11.1, LL21NC02-1C16.2, LLNLR-246C6.1, LMO3, LMO7DN, LOC101929732, LOC124900351, LOC124900530, LOC124900541, LOC124901856, LOC124904795,
LPGAT1, LPO, LRCOL1, LRP5, LRRC14B, LRRC2, LRRC26, LRRC37A5P, LRRN2, LRRN3, LSAMP, LSMEM2, LY86-AS1, MACC1, MACROH2A2, MAGEA13P, MAGOH2P, MAPK15, MARCHF10, MARCHF4, MAT1A, MATN3, MC4R, MCEMP1, MCF2L-AS1,
MED24, MED28P7, MEDAG, MEOX1, MEX3A, MFNG, MGAT3, MGST2, MIR1226, MIR1289-1, MIR1303, MIR3127, MIR3180-4, MIR3181, MIR320B2, MIR331, MIR3667, MIR3680-1, MIR3908, MIR3912, MIR4324, MIR4421, MIR4449, MIR4538, MIR4685,
MIR4689, MIR4747, MIR4749, MIR4766, MIR4787, MIR5006, MIR5194, MIR548AR, MIR5683, MIR765, MIR92B, MIRLET7F1, MISO1, MISP, MIX23P3, MKX, MMP16, MMRN2, MOGAT3, MPPE1P1, MRGPRF, MRLN, MRPL42P3, MRPL42P6, MRPS18CP6,
MRPS31P4, MRS2P2, MSL3B, MSRB3, MT1DP, MTHFD2P6, MTX1LP, MUC8, MYB-AS1, MYH7, MYO18B, MZB1, NAGPA, NANOS2, NAPSB, NBPF8, NDN, NDST1, NDUFB8P2, NDUFS2, NEFH, NEK2P4, NES, NEUROD2, NFAM1,
NFIB, NFIC, NHS, NICN1, NIFKP3, NIFKP6, NIPAL4, NKAIN4, NLGN4Y, NLRC3, NLRP14, NMNAT1P1, NOS2P1, NOS3, NPAS4, NPBWR1, NPBWR2, NPIPB7, NPM1P30, NPPB, NR1I2, NR5A1, NRG3, NRROS, NSG1,
NUP210P2, NUS1P1, NUS1P3, NUTM2F, OAS3, OGFR-AS1, OGN, OLFML2A, OR10R3P, OR10T2, OR13C5, OR2S1P, OR5B12, OR7G3, OR7M1P, OR9A1P, OSTCP5, OXCT2, OXT, P2RX6, P2RY10, PA2G4P3, PABPC4L, PAFAH2, PAK6-AS1,
PANX3, PBOV1, PCAT1, PCBD1, PCDH10, PCDH12, PCDH15, PCDH20, PCDHA10, PCDHB12, PCDHB9, PCDHGA7, PCDHGB1, PCDHGB8P, PCED1B, PCGF2, PCMTD1P3, PCOLCE2, PDK4, PGLYRP2, PHB1P1, PHKA2-AS1, PI16, PICSAR, PIGB,
PIGPP3, PIP5K1B, PIR, PKN3, PKNOX2-AS1, PLA2G3, PLA2R1, PLAC1, PLOD3, PLPP7, PMEPA1, PNMA2, PON2, PPFIA3, PPIAP20, PPIAP24, PPIAP26, PPP1R1B, PPP1R3B, PPP1R8P1, PRAME, PRDX2P1, PRDX2P2, PRECSIT, PRELP,
PRKCH, PRL, PROCR, PROZ, PRSS33, PRTFDC1, PSAT1P3, PSAT1P4, PSMA2P2, PSMB8, PSMC1P2, PSMC1P8, PSPHP1, PTGES3P2, PTP4A1P7, PTPN13, PTPN6, PTPN7, PTPRC, PVRIG, PXDN, PXYLP1, PYCR1, PYCR1-AS1, QRSL1P1,
RAB17, RAB32, RAB43P1, RANBP17, RASA2-IT1, RASA3-IT1, RASGRP2, RASL10B, RBM20, RBM22P1, RCN1P2, RDH13, RFX4, RGL4, RGPD2, RGS1, RGS18, RGS3, RGS8, RIC3, RN7SKP127, RN7SKP198, RN7SKP22, RN7SKP292, RN7SKP297,
RN7SL109P, RN7SL137P, RN7SL239P, RN7SL316P, RN7SL326P, RN7SL334P, RN7SL34P, RN7SL430P, RN7SL45P, RN7SL482P, RN7SL498P, RN7SL556P, RN7SL575P, RN7SL589P, RN7SL598P, RN7SL5P, RN7SL600P, RN7SL606P, RN7SL652P, RN7SL65P, RN7SL746P, RN7SL784P, RN7SL799P, RNA5-8SP4, RNA5SP248,
RNA5SP29, RNA5SP352, RNA5SP382, RNA5SP435, RNASE1, RNF130, RNF157-AS1, RNF17, RNF175, RNF185-AS1, RNF207, RNF223, RNU12-2P, RNU6-1010P, RNU6-130P, RNU6-13P, RNU6-147P, RNU6-388P, RNU6-431P, RNU6-474P, RNU6-510P, RNU6-681P, RNU6-82P, RNU6-834P, RNU6-868P,
RNU6-888P, RNU6ATAC, RNU7-111P, RNU7-125P, RNU7-171P, RNU7-38P, RNU7-45P, RNU7-58P, RNVU1-33, RP1-118J21.5, RP1-120G22.11, RP1-128O3.6, RP1-12G14.7, RP1-136J15.5, RP1-15D7.1, RP1-177A13.1, RP1-203P18.1, RP1-21O18.3, RP1-27O5.3, RP1-286D6.5, RP1-29C18.10, RP1-302G2.5, RP1-308E4.1, RP1-37N7.1, RP1-40E16.11,
RP1-50A13.1, RP1-52D1.1, RP1-56K13.5, RP1-59B16.1, RP1-79C4.1, RP11-1012A1.10, RP11-1018N14.2, RP11-1029J19.5, RP11-103H7.5, RP11-1055B8.6, RP11-1057N3.2, RP11-1060J15.5, RP11-108M9.5, RP11-1094M14.12, RP11-1094M14.5, RP11-10A14.3, RP11-10L12.2, RP11-114L10.2, RP11-114N19.2, RP11-114N19.3, RP11-115K3.2, RP11-1167A19.2, RP11-118B13.1, RP11-118B22.1, RP11-119H12.1,
RP11-120J1.1, RP11-120J4.1, RP11-126F18.2, RP11-128A6.3, RP11-132N15.3, RP11-133O22.6, RP11-134E15.2, RP11-134N1.2, RP11-135A24.4, RP11-138A9.2, RP11-1396O13.1, RP11-13A1.3, RP11-141J13.3, RP11-142G7.2, RP11-14I17.1, RP11-156G14.6, RP11-158L12.2, RP11-158M2.2, RP11-159F24.2, RP11-159H10.1, RP11-161I6.2, RP11-162J8.3, RP11-164P12.3, RP11-165A20.3, RP11-166N6.2,
RP11-167J8.4, RP11-168A11.4, RP11-168P13.1, RP11-169K16.6, RP11-169K17.2, RP11-16E18.1, RP11-16L9.2, RP11-16L9.4, RP11-171I2.4, RP11-173M1.4, RP11-175D17.3, RP11-175E9.2, RP11-177A2.5, RP11-177H2.2, RP11-178C3.2, RP11-17E13.2, RP11-17M16.2, RP11-180P8.5, RP11-185N2.1, RP11-187C18.4, RP11-187E13.1, RP11-18B3.3, RP11-18H21.3, RP11-191A15.2, RP11-195F19.5,
RP11-1L12.3, RP11-204N11.1, RP11-205K6.1, RP11-208G20.3, RP11-211N8.3, RP11-213H15.1, RP11-214O1.1, RP11-218C14.8, RP11-218M11.1, RP11-219E7.2, RP11-227D13.1, RP11-227D2.3, RP11-227H15.4, RP11-22C11.2, RP11-236B18.5, RP11-239E10.2, RP11-248J23.6, RP11-24D15.1, RP11-24F11.2, RP11-24H1.1, RP11-250B16.1, RP11-255A11.21, RP11-257I8.2, RP11-259G18.2, RP11-259O2.2,
RP11-264B17.5, RP11-265N6.2, RP11-265O12.1, RP11-266A24.1, RP11-269M20.3, RP11-273G15.2, RP11-277I20.3, RP11-277P12.20, RP11-278I4.1, RP11-279F6.3, RP11-28B23.1, RP11-28H5.2, RP11-290F5.2, RP11-291L22.4, RP11-292F22.5, RP11-293A21.2, RP11-295M3.2, RP11-295P9.2, RP11-296E7.1, RP11-297M9.2, RP11-298J23.9, RP11-299P2.1, RP11-2F9.4, RP11-309M7.1, RP11-310P5.1,
RP11-311D14.1, RP11-313J2.1, RP11-317B17.3, RP11-317P15.5, RP11-31F19.1, RP11-321L2.1, RP11-323I14__A.1, RP11-324E6.6, RP11-324O2.3, RP11-325O24.2, RP11-326C3.15, RP11-326E7.1, RP11-326I11.1, RP11-328P23.2, RP11-329J18.2, RP11-330L19.1, RP11-330L19.2, RP11-330M2.4, RP11-330O11.3, RP11-335K5.2, RP11-335O4.3, RP11-341G5.2, RP11-344B5.4, RP11-344N17.9, RP11-346E8.1,
RP11-347C18.1, RP11-348H3.2, RP11-353N14.1, RP11-353N4.2, RP11-355N15.1, RP11-356I18.1, RP11-357G3.2, RP11-359M6.1, RP11-359N11.2, RP11-35J23.1, RP11-361M4.1, RP11-362K14.5, RP11-363E6.3, RP11-363N22.2, RP11-365O10.1, RP11-367J11.2, RP11-367J7.4, RP11-368J21.3, RP11-373D23.2, RP11-379F4.7, RP11-37N22.1, RP11-380D15.3, RP11-380I10.2, RP11-382A20.1, RP11-382J12.1,
RP11-382J24.2, RP11-383G10.3, RP11-384K6.4, RP11-385D13.1, RP11-385F5.4, RP11-388C12.1, RP11-389O22.5, RP11-38J22.2, RP11-394A14.2, RP11-394B2.6, RP11-395B7.2, RP11-395L14.13, RP11-396C23.2, RP11-398H6.1, RP11-3B7.7, RP11-401A10.2, RP11-403A21.2, RP11-404E12.1, RP11-404F10.2, RP11-406A20.1, RP11-411H5.1, RP11-412B14.2, RP11-413E6.7, RP11-419L20.2, RP11-41L14.1,
RP11-420K14.1, RP11-420K8.2, RP11-425D10.4, RP11-426L16.3, RP11-429P3.5, RP11-432I5.4, RP11-432J24.3, RP11-434D2.6, RP11-434D9.2, RP11-441M10.1, RP11-442O18.2, RP11-443A13.5, RP11-447E20.1, RP11-449H11.1, RP11-449L13.2, RP11-452K12.7, RP11-454C18.1, RP11-461M2.2, RP11-461O14.3, RP11-462D18.2, RP11-463P17.3, RP11-466P24.7, RP11-467H10.2, RP11-467L20.10, RP11-469H8.6,
RP11-469N6.3, RP11-46H11.2, RP11-473M20.9, RP11-474I16.8, RP11-475I24.3, RP11-477G18.1, RP11-478K15.6, RP11-48B3.3, RP11-490K7.1, RP11-493E3.1, RP11-493L12.6, RP11-494K3.2, RP11-495P10.8, RP11-497G19.3, RP11-498D10.3, RP11-4F5.2, RP11-500M8.6, RP11-501C14.7, RP11-509P12.1, RP11-50C13.2, RP11-510I6.3, RP11-510M2.2, RP11-513G11.3, RP11-513I15.6, RP11-513O17.3,
RP11-517B11.4, RP11-51I5.1, RP11-522B15.6, RP11-522L3.4, RP11-528A10.1, RP11-528G1.2, RP11-533K9.3, RP11-536K7.3, RP11-540O11.1, RP11-54D18.2, RP11-553K8.2, RP11-554A11.8, RP11-561O4.1, RP11-563H6.1, RP11-564A8.8, RP11-567M16.1, RP11-573D15.6, RP11-573G6.10, RP11-573G6.6, RP11-578C11.2, RP11-579D7.8, RP11-583F2.6, RP11-593F23.1, RP11-606P2.1, RP11-60E8.2,
RP11-60L3.2, RP11-613C6.4, RP11-613M5.1, RP11-616L12.1, RP11-617J18.1, RP11-61E11.1, RP11-621H8.2, RP11-629B11.4, RP11-638I2.6, RP11-63A1.2, RP11-63L7.5, RP11-640N11.2, RP11-641C17.2, RP11-643N23.1, RP11-657O9.1, RP11-65L3.4, RP11-65N13.8, RP11-661P17.1, RP11-663P9.2, RP11-666A8.8, RP11-66N5.2, RP11-672F9.1, RP11-674I16.2, RP11-678G14.3, RP11-678G15.2,
RP11-681L4.1, RP11-689B22.2, RP11-68I3.2, RP11-692E14.1, RP11-693N9.2, RP11-697H10.1, RP11-6N17.3, RP11-701P16.3, RP11-706D8.3, RP11-707G14.8, RP11-708H21.1, RP11-708J19.2, RP11-70P17.1, RP11-710C12.1, RP11-713H12.1, RP11-713M15.2, RP11-718B12.5, RP11-71G12.1, RP11-728L1.1, RP11-734E19.1, RP11-73M18.11, RP11-742D12.1, RP11-744I24.2, RP11-745O10.2, RP11-747H12.4,
RP11-750H9.5, RP11-750H9.7, RP11-766F14.2, RP11-769N19.2, RP11-76E12.1, RP11-770G2.5, RP11-773H22.1, RP11-775C24.3, RP11-77C3.3, RP11-77K12.8, RP11-792A8.3, RP11-794P6.1, RP11-797A18.3, RP11-797H7.5, RP11-797M17.1, RP11-798K23.5, RP11-799O21.2, RP11-800A3.7, RP11-806H10.4, RP11-80F22.10, RP11-80F22.5, RP11-80I15.1, RP11-813P10.2, RP11-815J21.2, RP11-82L7.4,
RP11-834C11.6, RP11-835E18.5, RP11-844G16.1, RP11-845C23.2, RP11-848D3.4, RP11-852E15.1, RP11-85F14.1, RP11-860B13.1, RP11-861E21.2, RP11-866E20.1, RP11-866E20.3, RP11-867G2.8, RP11-874G11.1, RP11-885L14.1, RP11-89K10.1, RP11-8J9.1, RP11-90C4.1, RP11-91I11.1, RP11-92C4.4, RP11-93K22.13, RP11-945A11.1, RP11-946L20.2, RP11-94C24.8, RP11-953B20.1, RP11-961A15.1,
RP11-963H1.1, RP11-96C23.9, RP11-96L14.7, RP11-981G7.1, RP11-98D18.7, RP11-998D10.7, RP11-9G1.3, RP13-131K19.1, RP13-143G15.4, RP13-150K15.1, RP13-152O15.5, RP13-210D15.4, RP13-228J13.9, RP13-516M14.2, RP13-52K8.1, RP13-539F13.3, RP3-337H4.10, RP3-337O18.9, RP3-340B19.2, RP3-404K8.2, RP3-406A7.7, RP3-418A9.3, RP3-455H14.1, RP3-455J7.4, RP3-467K16.4,
RP3-481F12.1, RP3-508I15.10, RP3-510O8.4, RP3-522P13.1, RP4-536B24.3, RP4-553F4.6, RP4-562D20.2, RP4-565E6.1, RP4-570O12.2, RP4-575N6.5, RP4-576H24.2, RP4-584D14.5, RP4-655J12.4, RP4-665N4.8, RP4-684O24.5, RP4-733B9.1, RP4-734C18.1, RP4-751H13.7, RP4-781K5.8, RP4-794H19.2, RP4-794H19.4, RP5-1011O1.2, RP5-1028L10.2, RP5-1031D4.2, RP5-1046G13.2,
RP5-1050D4.2, RP5-1085F17.4, RP5-1091N2.3, RP5-1096D14.6, RP5-1097F14.1, RP5-1119A7.14, RP5-1139I1.2, RP5-1160K1.6, RP5-1180E21.4, RP5-886K2.1, RP5-894D12.3, RP5-894D12.5, RP5-906A24.2, RP5-921G16.1, RP5-925F19.1, RP5-967N21.7, RP5-977B1.11, RP5-984P4.4, RP6-109B7.3, RP6-11O7.2, RPIAP1, RPL12P37, RPL12P41, RPL17P43, RPL19P1,
RPL21P11, RPL21P121, RPL21P38, RPL21P50, RPL23AP77, RPL31P1, RPL31P35, RPL31P58, RPL35AP33, RPL35AP35, RPL36AP29, RPL36AP48, RPL39P33, RPL3P13, RPL7AP7, RPL7L1P12, RPL7P48, RPL7P57, RPS15P9, RPS16P5, RPS16P8, RPS26P6, RPS3AP34, RPS4Y2, RPS5P7,
RPS6KA4, RPS7P7, RRS1, RSPH4A, RYR3, S100A2, S100A5, S100B, SACK1H, RP11-13G14.4, SASH1, SCAT1, SCGB3A1, SCHIP1, SCML1, SCN2A, SCN4A, SCT, SDCBP2P1, SEC14L2, SELE, SELP, SEMA4A, SEPTIN7P6, SEPTIN7P8,
SEPTIN8, SERPING1, SETP6, SETP9, SFPQP1, SH2D1A, SH2D4B, SH3BP2, SH3YL1, SHE, SHISA9, SHLD1, SHROOM2, SHROOM3, SIGLEC15, SIGLEC6, SIM1, SIT1, SKAP1, SKOR2, SLA, SLA2, SLAMF6, SLAMF7, SLAMF8,
SLC10A6, SLC13A1, SLC14A2, SLC16A8, SLC18A2, SLC19A1, SLC22A11, SLC22A15, SLC23A1, SLC25A13, SLC25A5P8, SLC2A3P2, SLC30A8, SLC31A1P1, SLC38A5, SLC39A8, SLC44A3, SLC6A19, SLC6A6P1, SLC6A7, SLC7A2, SLC8A1-AS1, SLC9A3P2, SLC9A9-AS2, SMAD9,
SMARCE1P2, SMIM15-AS1, SMIM2-IT1, SMPDL3A, SNORA10B, SNORA24B, SNORA49, SNORD116-12, SNORD116-13, SNORD116-26, SNORD116-5, SNORD116-6, SNORD116-7, SNORD124, SNORD126, SNORD53_SNORD92, SNORD8, SNRPEP6, SNTG2, SNX29P1, SNX6P1, SOCS6, SOHLH2, SP140, SPATA17,
SPMAP1, SPMIP7, SPSB4, SPTLC1P5, SRC, SRY, SSBP3-AS1, ST13P11, ST8SIA1, STAP2, STEAP1, STEAP2, STK32B, STMND1, SUB1P4, SUCNR1, SUMO2P3, SV2B, SYNGR1, SYNGR3, SYTL5, TAF9P3, TAL1, TARDBPP1, TAS2R8,
TBC1D10C, TBC1D26, TBC1D3G, TBC1D9, TBX15, TBX2, TCN1, TDRD3, TERF1P4, TFAP2A, TFCP2L1, TFF3, THA1P, THAP12P1, THAP12P2, THSD7A, THY1, TIGIT, TIMP4, TLDC2, TLE6, TLR7, TLR8-AS1, TLR9, TLX1NB,
TM4SF19, TMC8, TMED7-TICAM2, TMEM119, TMEM121, TMEM132E, TMEM278, TMEM97P1, TMSB10P2, TNFRSF13B, TNFRSF25, TNFRSF8, TNFSF11, TNFSF14, TNFSF8, TNIP3, TNNI3, TNNT2, TOX, TP53TG5, TP73, TPI1P3, TPTE2P1, TPTE2P6, TRAF6P1,
TRAJ12, TRAJ13, TRAJ15, TRAJ17, TRAJ30, TRAJ6, TRAJ8, TRARG1, TRAT1, TRAV18, TRAV22, TRAV5, TRBV2, TRBV29-1, TRBV4-2, TRBV5-7, TREML2, TRIM40, TRIM60P13, TRMT11, TRPM6, TRPV5, TSGA10IP, TSKS, TSPAN32,
TTC16, TTC4P1, TTLL10, TTTY14, TUBA8, TUBBP10, TUBG1P, TULP1, TYROBP, U3, UBL4B, UBL5P3, UBXN8, UCHL1, UGT3A2, UMODL1, UNC13D, UNC93B5, UPK3BP1, UROC1, USP21, USP32P3, UTS2B, UTS2R, VANGL2,
VAT1L, Vault, VDAC1P5, VN1R2, VPS26BP1, WASIR2, WDR11-DT, WDR72, WEE2, WIPF1, WNK3, WNT1, WNT10A, WNT10B, WWC1, XBP1, XKR9, XTBD1P1, XXbac-B135H6.15, XXbac-B33L19.6, XXyac-YX65C7_A.2, YBX1P5, Z95704.4, Z97351.1, ZBTB16,
ZBTB7B, ZBTB8OSP1, ZC3HAV1L, ZCCHC14, ZNF177, ZNF197-AS1, ZNF215, ZNF280B, ZNF285BP, ZNF300P1, ZNF385A, ZNF423, ZNF560, ZNF613, ZNF621, ZNF683, ZNF692, ZNF710, ZNF717, ZNF890P, ZSCAN18, ZSWIM5P3

Targets reported both ways (1):
- Y_RNA
